# CPC006 HCC515 6H-niclosamide-10.0

Organism: Homo sapiens
Source: Enrichr library LINCS L1000 Chem Pert
Set type: genes differentially expressed after treatment with a drug or compound
Resource: https://clue.io/

Up-regulated or higher (90):
- ABLIM1 (actin binding LIM protein 1)
- ACO2 (aconitase 2)
- ACTG1 (actin gamma 1)
- ADH5 (alcohol dehydrogenase 5 (class III), chi polypeptide)
- AGO2 (argonaute RISC catalytic component 2)
- AKIRIN2-AS1
- AKR1A1 (aldo-keto reductase family 1 member A1)
- APBA1 (amyloid beta precursor protein binding family A member 1)
- APOE (apolipoprotein E)
- AQP1 (aquaporin 1 (Colton blood group))
- ARID5B (AT-rich interaction domain 5B)
- ARPC4 (actin related protein 2/3 complex subunit 4)
- ART1 (ADP-ribosyltransferase 1)
- ASRGL1 (asparaginase and isoaspartyl peptidase 1)
- ATP11A (ATPase phospholipid transporting 11A)
- ATXN10 (ataxin 10)
- BATF (basic leucine zipper ATF-like transcription factor)
- BCR (BCR activator of RhoGEF and GTPase)
- BMP10 (bone morphogenetic protein 10)
- BTF3P11 (basic transcription factor 3 pseudogene 11)
- C1orf35 (chromosome 1 open reading frame 35)
- C5 (complement C5)
- CACNA1D (calcium voltage-gated channel subunit alpha1 D)
- CALU (calumenin)
- CAPN10 (calpain 10)
- CARMIL1 (capping protein regulator and myosin 1 linker 1)
- CASP5 (caspase 5)
- CBFA2T2 (CBFA2/RUNX1 partner transcriptional co-repressor 2)
- CCDC6 (coiled-coil domain containing 6)
- CCL25 (C-C motif chemokine ligand 25)
- CD244 (CD244 molecule)
- CDHR1 (cadherin related family member 1)
- CDK4 (cyclin dependent kinase 4)
- CEP72 (centrosomal protein 72)
- CEP76 (centrosomal protein 76)
- CEP83 (centrosomal protein 83)
- CERS4 (ceramide synthase 4)
- CGGBP1 (CGG triplet repeat binding protein 1)
- CHRNA9 (cholinergic receptor nicotinic alpha 9 subunit)
- CLDN15 (claudin 15)
- CLDN7 (claudin 7)
- COL1A1 (collagen type I alpha 1 chain)
- COPS7A (COP9 signalosome subunit 7A)
- COX16 (cytochrome c oxidase assembly factor COX16)
- CPD (carboxypeptidase D)
- CRCP (CGRP receptor component)
- CYP4A11 (cytochrome P450 family 4 subfamily A member 11)
- DCAF10 (DDB1 and CUL4 associated factor 10)
- DHRS7 (dehydrogenase/reductase 7)
- DNAJC4 (DnaJ heat shock protein family (Hsp40) member C4)
- DPM2 (dolichyl-phosphate mannosyltransferase subunit 2, regulatory)
- DSG2 (desmoglein 2)
- DTX3 (deltex E3 ubiquitin ligase 3)
- DYNC2LI1 (dynein cytoplasmic 2 light intermediate chain 1)
- EMC7 (ER membrane protein complex subunit 7)
- EP400 (E1A binding protein p400)
- EPB41L3 (erythrocyte membrane protein band 4.1 like 3)
- ERAP1 (endoplasmic reticulum aminopeptidase 1)
- ERLIN1 (ER lipid raft associated 1)
- FAIM (Fas apoptotic inhibitory molecule)
- FAM53C (family with sequence similarity 53 member C)
- FBXL12 (F-box and leucine rich repeat protein 12)
- FDFT1 (farnesyl-diphosphate farnesyltransferase 1)
- FFAR2 (free fatty acid receptor 2)
- FZD3 (frizzled class receptor 3)
- GTF2H2B (general transcription factor IIH subunit 2B (pseudogene))
- HEY1 (hes related family bHLH transcription factor with YRPW motif 1)
- HNF4G (hepatocyte nuclear factor 4 gamma)
- HSD17B11 (hydroxysteroid 17-beta dehydrogenase 11)
- JPT2 (Jupiter microtubule associated homolog 2)
- JUN (Jun proto-oncogene, AP-1 transcription factor subunit)
- KIF5C (kinesin family member 5C)
- LOXL3 (lysyl oxidase like 3)
- MAIP1 (matrix AAA peptidase interacting protein 1)
- MNAT1 (MNAT1 component of CDK activating kinase)
- NAXD (NAD(P)HX dehydratase)
- NOTCH1 (notch receptor 1)
- PAX4 (paired box 4)
- PHKB (phosphorylase kinase regulatory subunit beta)
- PLCE1 (phospholipase C epsilon 1)
- RAC2 (Rac family small GTPase 2)
- RAP1GAP (RAP1 GTPase activating protein)
- RBM15B (RNA binding motif protein 15B)
- SLC27A3 (solute carrier family 27 member 3)
- SMC1A (structural maintenance of chromosomes 1A)
- SORBS3 (sorbin and SH3 domain containing 3)
- SYK (spleen associated tyrosine kinase)
- TRIM13 (tripartite motif containing 13)
- UBQLN2 (ubiquilin 2)
- UNC93B1 (unc-93B1 regulator of TLR signaling)

Down-regulated or lower (39):
- AAK1 (AP2 associated kinase 1)
- ANO10 (anoctamin 10)
- APOA1 (apolipoprotein A1)
- APRT (adenine phosphoribosyltransferase)
- ARHGAP25 (Rho GTPase activating protein 25)
- ARL1 (ARF like GTPase 1)
- CASKIN2 (CASK interacting protein 2)
- CD68 (CD68 molecule)
- CDC14A (cell division cycle 14A)
- COX5B (cytochrome c oxidase subunit 5B)
- DCAF8 (DDB1 and CUL4 associated factor 8)
- DHRS9 (dehydrogenase/reductase 9)
- DLGAP1 (DLG associated protein 1)
- DNTTIP2 (deoxynucleotidyltransferase terminal interacting protein 2)
- DSCC1 (DNA replication and sister chromatid cohesion 1)
- EED (embryonic ectoderm development)
- EIF4B (eukaryotic translation initiation factor 4B)
- FZD7 (frizzled class receptor 7)
- GPX7 (glutathione peroxidase 7)
- GUCY1A2 (guanylate cyclase 1 soluble subunit alpha 2)
- HLF (HLF transcription factor, PAR bZIP family member)
- HLTF (helicase like transcription factor)
- HTR3A (5-hydroxytryptamine receptor 3A)
- JMJD7 (jumonji domain containing 7)
- KIF3B (kinesin family member 3B)
- KIF3C (kinesin family member 3C)
- L1CAM (L1 cell adhesion molecule)
- LPGAT1 (lysophosphatidylglycerol acyltransferase 1)
- PDE4DIP (phosphodiesterase 4D interacting protein)
- PLEKHH3 (pleckstrin homology, MyTH4 and FERM domain containing H3)
- PPWD1 (peptidylprolyl isomerase domain and WD repeat containing 1)
- RNF19A (ring finger protein 19A, RBR E3 ubiquitin protein ligase)
- SNHG20 (small nucleolar RNA host gene 20)
- TP53BP1 (tumor protein p53 binding protein 1)
- WASHC3 (WASH complex subunit 3)
- ZNF821 (zinc finger protein 821)
- ZNF83 (zinc finger protein 83)
- ZNF862 (zinc finger protein 862)
- ZNF91 (zinc finger protein 91)
